Set: Down-regulated Genes In Hippocampus Of HD Q175 Mice PMID26900923
Species: Mus musculus
Database: Enrichr library HDSigDB Mouse 2021
Study: PMID:26900923
Set type: gene signatures collected for Huntington's disease research
Resource: https://www.hdinhd.org/

Genes (690):
Pak6, Prkcb, Slc6a8, Prx, Slc7a14, Rgs7bp, Phf20l1, Zap70, Mief1, Ryr2, Ddx46, Tmem198, Mapk1, Nat8l, Prickle2, Arpp21, S1pr1, Mapk10, Tmem97, Amh, Cx3cl1, Klk8, Pcsk2, Numbl, Fads1,
Arf3, Ano3, Ociad2, Them6, Fbxl16, Ywhah, Gabrd, Snap25, Zbtb43, Lmo4, Plk5, Dab1, Fosb, Gripap1, Fdft1, Nab2, Orai3, Hapln4, Kit, Pde2a, Iglon5, Acsl6, Trim9, Ip6k2, L3mbtl1,
Arl15, Plcb1, Cldn12, Mapk4, Ovgp1, Hspa14, Cdc40, Atp2b1, Thbs3, Oprd1, Nsf, Nt5dc3, Tm6sf2, Npas4, Sorcs3, Diras2, Cpe, Agfg2, Epha7, Fam131a, Cacnb2, Ypel4, Gabra4, Cap2, Spink8,
Amigo3, Ell, Ogn, Septin5, Pnisr, Necab3, Ppp1r1b, B4gat1, Sh3bp5, Dnajb5, Septin3, Calm3, Plk2, Camta1, Rgs12, Asrgl1, Scn1b, Habp4, Dhx33, Klhl34, Gpr137c, Naa40, Sall2, Cebpa, Gprc5b,
Hpn, Plch2, Atp1b2, Sds, Mgll, Gabra5, Lingo3, Ephx1, Net1, Ncdn, Lzts3, Ppm1e, Cntnap2, Wnt2, Dmpk, Atp1b1, Calm1, Senp2, Abhd6, Zeb2, Nrn1, Bsn, Spata2l, Ndrg2, Chrm3,
Cfap100, Sh3bp1, Ppp1r1a, Cdc42se2, Glul, Nell2, Arrb2, Hsd11b1, Lynx1, Norad, Slc2a9, Pou3f1, Ssc5d, Dpf3, Kcnh3, Gfod1, Camkk1, Dock4, Phyhip, Cdk9, Hs3st4, Thpo, Gabrb3, Rasgef1a, Gpr63,
Cdh24, Bcan, Lsm11, Rasgrp1, Celf5, Plekha2, Cd109, Bambi, Stra6, Lefty1, Tyro3, Gria2, Arel1, Synpo, Jsrp1, Kalrn, Vamp1, Ppp2r5c, Celf2, Cpne4, Zfpm1, Trank1, Umodl1, Brd9, Napa,
Nptn, Iqsec3, Agap2, Ap1g2, Mxd1, Mtus2, Cttnbp2, Sbno1, Gpc1, Pcdhac1, Sema7a, Nptx1, Nhlh1, Acap3, Gria1, Slc17a7, Arpc2, Cttn, Dbp, Smad3, Lpl, Kctd1, Akap8l, Ttll11, Klf10,
Vsig2, Frat2, Rasd1, Rnf166, Eno2, Btg1, Nos1ap, Ablim2, Jph4, Ap2b1, Slc25a23, Plekhg5, Ttll3, Sv2b, Tle1, Ctxn1, Coq10b, Nbl1, Rabgap1l, Odf2, Src, Lct, Septin11, Slc20a1, Orai2,
Dmtn, Pgbd5, Efr3a, Raver2, Sntb2, Brpf1, Kif17, Ptgs2, Csnk1a1, Rgs11, Slc9a4, Lsm8, Acvr1c, Scn3b, Itga11, Tectb, Sh3bgrl3, Arhgap12, Spag5, Atp2a2, Adgrl1, Kl, Gnaq, St8sia5, Mas1,
Kcnc1, Egr2, Cables2, C1ql2, Kri1, Tbce, Cracdl, Zswim5, Dusp1, Dclk1, Arhgef17, Camkk2, Anks1b, Nr3c2, Serpinf1, Clmp, Npr1, Serpinb8, Mbd4, Trim2, Fam13c, Pcnx2, Tead1, Cadm2, Prkcg,
Neurod6, Ttl, Adora1, Bdnf, Camk2a, Mpped1, Galnt17, Zbtb2, Cntnap1, Axl, Adgrf4, Rbfox1, Ptcd1, Slc25a22, Ankrd13b, Trafd1, Tmem121b, Mmp17, Robo3, Dpy19l3, Brinp1, Wasf1, Rps6kl1, Ncald, Capza2,
Atp6v1g2, Pcdh1, Camk1d, Kbtbd11, Cacna1a, Sertad1, Slc1a2, Piwil2, Ppp1r7, R3hdm1, Ncan, Iqgap2, Prkce, Fmnl1, Rtn4r, Unc13a, Tmem210, C2cd2l, Syt7, Htr4, Clec11a, Epha6, Olfm1, Kcnab1, Sdf4,
Pitpnm2, P2rx6, Kcnip2, Limd2, Trpc6, Prrt2, Ahcyl1, Ppp1r3c, Kctd15, Rflnb, Tnxb, Large1, Slc24a2, Arhgef25, Thbd, Hmgcr, Cebpb, Dkk3, Npy, Galr2, Cnnm1, Tamalin, Doc2b, Chst1, Neurod2,
Acvr1, Rbfox3, Arpc5, Sh3gl2, Msmo1, Insig1, Pls3, Dhcr24, Aak1, Gpm6b, Hpca, Bcl11a, Tppp, Zc3h3, P2ry4, Polg, Ramp3, Stk26, Vwa1, Tanc1, Zmynd8, Slc30a2, Syn3, Chrd, Sart3,
Srf, Pou6f1, Rimbp2, Rgs8, Dusp5, Nr1d1, C2cd4a, Rad52, Sfxn5, Pip5k1c, Stim2, Grik5, Ppp2r2c, Ier5l, Sort1, Mylk3, Inka2, Tuba4a, Pnkd, Atp1a2, Nrcam, Atp2b2, Spred2, Rin1, Abi2,
Tspan5, Hivep2, Arpc3, Adgrl4, Nr4a3, Atp1a3, Abi1, Arc, Eftud2, Tspan13, Chrnb1, Socs5, Gadd45b, Ptms, Fam13a, Kcnh4, Dpp6, Faah, Adgrb1, Cplx2, Baiap2, Arhgef26, Syne1, Tnfrsf25, Mvd,
Chgb, Kcnip4, Abr, Atp8b2, Tafa1, Wipf3, Vipr1, Camk2n1, Pcdhgc5, Neto1, Pofut4, Gja1, Wasl, Erf, Pip4k2c, Ppp1cb, Pex5l, Adam11, Gpcpd1, Sec14l1, Lratd1, Plbd2, Lats2, Grem1, Bhlhe40,
Epha4, Pacsin1, Nsdhl, Jun, Krt9, Dlg4, Ier5, Crim1, Chn1, Cyp26b1, Cldn22, Syt12, Etv3, Ripor1, Adam8, Cnot12, Kctd4, Mast3, Dgkz, Col4a1, Zglp1, Rasd2, Mmp21, Rab6b, Sec14l2,
Iyd, Igfbp5, Syt1, Btbd9, Per1, Per3, Kcnj9, Dagla, Chrm1, Cpne7, Prickle1, Ppp3ca, Kcns2, Adcy1, Camk2b, Bok, Susd6, Ddn, Fbxo33, Epha5, Lrrc10b, B3galnt2, Adcy2, Epor, Rasl11b,
Kcnab2, Lgi4, Kcnc3, Zmat5, Arhgap39, Cpne9, Ptk2b, Rasl10a, Wdr90, Lrrc20, Ppp3r1, Ubtf, Sipa1l1, Clstn2, Fbxw7, Cnih2, Drd5, Muc6, Msra, Prkca, Scube1, Git1, Igsf9b, Rcvrn, Ncs1,
Trim37, Kcnk4, Aoc2, Acsl3, Stxbp5l, Perm1, Grin1, Mtch2, Klhl2, Arhgef2, Klc2, Ccdc3, Ppp1r9b, Rasl11a, Mta2, Smarcd3, Ap1s1, St6galnac5, Htra4, Snph, Kif5c, Dnajc21, Cacnb1, Abracl, Ankrd33b,
Mettl17, Htt, Pradc1, Shkbp1, Col20a1, Shisa6, Ppfia2, Idi1-ps1, Ldlr, Homer3, Zfand2b, Ccdc134, Cdc25b, Sqle, Baalc, Kcna1, Anxa11, Rapgefl1, Mob3c, Pja2, Cdk14, Grin2c, Wfs1, Snapc4, Galntl6,
Extl1, Cyfip2, Fam163b, Nifk, Unc13b, Plxna1, Epop, Atf6, Ntng2, Rph3a, Plpp3, Thsd4, Actr2, Ier2, Psd, Arr3, Scn4b, Dlgap1, Jph1, Rhobtb2, Nectin3, Kcnn2, Dgat2l6, Erc2, Rfc5,
Adamts8, Asap2, Nckap1, Cops7b, Cfb, Aldh1a7, Gsg1l, Mknk2, Wnk4, Itpr1, Srebf2, Mcm3ap, Stac2, Camkv, Ntsr2, Ppfia3, Nfkbiz, Mpv17l, Nfx1, Hipk4, Clu, Nphp4, Matn2, Itpka, Adcy9,
Slc39a2, Shank3, Trhde, Tmem200a, Slc8a2, Asb8, Pla2g2f, Arrdc4, Camta2, Rapgef2, Acap2, Frmd6, Cnksr2, Atraid, Ap2a2, Kcnq5, Mical2, Arpc4, Shank1, Stxbp6, Cpne6, Enc1, Sema4a, Alox12b, Tnip2,
Pi4ka, Bmp1, Mcm6, Ptpn3, Upk1a, Otof, Epha10, Serpinf2, Tmsb4x, Tmprss6, Pxdn, Evc2, Ccdc28b, Gpr19, Inca1, Ldb1, Igfbp4, Wscd2, Adgrb2, Slc4a4, Cacna2d3, Iqsec2, Cacng8, Dbh, Mink1,
Lratd2, Kctd17, Sfswap, Cabp7, Dnm1, Dusp18, Ppp6r1, B4galnt4, Lingo1, Ppp4r4, Ttyh1, Kifbp, Ttc19, Pld3, Knop1
